Gene set: KCNK9
Species: Homo sapiens
Database: Harmonizome dataset LINCS L1000 CMAP CRISPR Knockout Consensus Signatures
Description: potassium channel, two pore domain subfamily K, member 9. This gene encodes a protein that contains multiple transmembrane regions and two pore-forming P domains and functions as a pH-dependent potassium channel. Amplification and overexpression of this gene have been observed in several types of human carcinomas. This gene is imprinted in the brain, with preferential expression from the maternal allele. A mutation in this gene was associated with Birk-Barel mental retardation dysmorphism syndrome. Alternative splicing results in multiple transcript variants. [provided by RefSeq, Sep 2013] (NCBI Entrez Gene Database, 51305)
Link: https://ncbi.nlm.nih.gov/gene/51305
Set type: gene perturbation
Association: gene-gene associations by differential expression of gene A following perturbation of gene B
Measurement: gene expression by L1000 assay

Increased expression (250):
CD59, FABP7, ADO, FOXG1, PRKCA, KRT13, TOX, MSMO1, ALDH5A1, TIMM22, SLC1A1, SOX11, GZMA, BCL2A1, CCNA2, TARP, CDH3, PPBP, LTA4H, AUTS2, MET, BCL11B, ADD3, RASGRP1, DRC9,
GABRP, DIPK1A, SERPINE2, IMPDH2, XCL1, CD52, NIPSNAP1, XPNPEP1, LTF, ANXA1, SLC4A4, SERPINB3, LBH, PRAME, ABCG2, PDE4B, DMAC2L, STAT5B, ACP6, ERAP2, FBXO11, CSF2RB, CST7, BBOX1, SERPINB4,
MRPS16, FGFR3, CSGALNACT1, TSPAN6, MMRN1, LAPTM4B, PTPRZ1, ANXA3, IL18RAP, S100A9, PCTP, DLGAP5, C1orf54, BAMBI, MMP12, GRAMD1C, CRYL1, ALOX5AP, GRB7, KLRK1, GZMK, SPINT2, EIF1AY, KRT15, SESN1,
IFNG, PTHLH, MXRA7, NXT2, DEFB1, B4GALT5, EREG, ANXA4, NUSAP1, DNAJC9, DFFB, NELL2, COG7, TPST2, TNFAIP3, LCK, BEX3, TAL1, EYA2, HDDC2, ITGB1BP1, GPR171, RCAN1, TREM1, KMO,
CXCL13, PLGRKT, VNN1, TNFSF10, BDH2, GIMAP4, GSDMB, MLF1, MYO5A, BMP7, CSPG5, GALNT1, RPS4Y1, AP2B1, RPS5, PRKCQ, KLRB1, RGCC, HMGB2, POLR2G, FIS1, HMGCS1, COPS7A, PMP2, S100A7,
CFDP1, TAF9B, ATP6V1D, ACTA2, SALL1, MMP8, SELL, TGM2, CD69, PGAP3, ARMCX6, GSTP1, PENK, DAZAP2, MED22, DHTKD1, NDFIP1, GDI2, GZMB, GZMH, HAUS4, CD81, OAT, NUDT11, KRT6A,
PLSCR1, NRIP3, SPINK2, NPC2, GSAP, IL1RAP, BACH2, CRIPT, APOBEC3G, ID4, IL15, HPGD, PFKP, TNFAIP8, GIMAP6, RBKS, POLR2F, ERG28, STAT4, SLC15A2, DPYS, SEPHS1, TYRP1, PRUNE1, CLCA2,
FUCA1, MREG, CHPT1, TARBP1, CLEC2D, TRIB2, UBE2C, KLRC3, PLP1, ZNF226, TSPAN3, CYP24A1, IGFBP1, S100A10, APOBEC3A, GPR18, CFHR4, LGALS4, IL2RB, KAT7, FGGY, TMC5, CREG1, OXTR, ST8SIA1,
CSN3, HACD1, SPRR3, PRKAG1, NOP53, VTI1B, POLE2, IQGAP2, ITGB3, CA12, TAGLN2, HTRA1, CEACAM8, MTMR4, ITGAE, QRSL1, CETN2, CTSB, GPRC5B, MMP10, ARPC5, PGAM1, S100A12, APOO, CHI3L2,
HMMR, SNX3, GJA1, LAMP3, MBOAT2, BANK1, RAI14, ATP5MJ, NCAN, GARS1, FKBP11, CAV2, CCDC85B, GFAP, ZFP36L2, CCL5, SKP1, GTF2H5, HPF1, CA8, LDB2, ID1, RPS9, F12, CD96

Decreased expression (247):
DNAJA3, HSPB1, APOD, CFD, RTN2, HOXC6, EEF1A2, CHGB, SLC38A1, CXCL14, HSPB8, IGFBP5, PRDX2, MT1E, DCLK1, SERPINF1, CD36, AKR1C1, AKR1C2, ASPN, FBLN1, SLC43A3, EGR1, IL1R1, SCGN,
AEBP1, PLIN2, INSR, SNAP25, LAMP5, SLIT2, RAP1GAP2, TENT5A, AGR2, SLC20A1, HSPA1A, SERPING1, TPPP3, CADM1, ADIRF, ATP2A3, THBS4, DES, MFAP4, EGR3, PTP4A3, DYNLL1, COL15A1, TPSAB1, CPE,
ACKR3, TGFBR3, PDGFA, TNNT1, TOX3, PLPP1, LSM5, COQ8A, TCTA, RCAN2, ABCA8, PMP22, PPARG, DCN, FRZB, FBLN2, NBPF10, NID1, ITIH5, ADCY9, CILP, MYH11, TRIB3, SLC19A2, EIF4G1,
CREB3L2, CCND1, MGP, FGFR1, TFF3, PLA2G2A, SPOCK1, EXPH5, AOPEP, MAP7, NVL, GAB2, ARHGAP29, PLN, CPB1, PPL, ELN, FUT1, CACNA2D2, UCP2, DST, TIMP3, SOWAHC, TUBA4A, SRGAP3,
MX2, DLX2, NMNAT2, FASN, RET, CALCA, PAFAH1B1, MT1F, SLC30A1, NCOR2, ATP1A2, HK2, MTF2, ANGPTL2, MT1X, SCG5, REC8, FCHO1, LAMA2, PDLIM3, CD55, CHKA, RHOBTB3, H1-0, HERPUD1,
BANP, MID1IP1, ST18, L1CAM, ZNF91, GULP1, GLRX2, FBXW12, FRY, MT1H, PCSK1, ABCB6, GEM, TGFBI, KLF6, NR4A2, SYT1, RASL12, ELAC2, ZNF160, FILIP1L, PLIN1, SLC38A2, DNAJC12, MT1G,
IGF1, ANKRD10, PPFIA1, C3, SYNE3, GSE1, SERPINA1, RAPSN, CA4, SEPTIN10, ECM2, TACC2, ZZEF1, BST2, TM7SF2, AQP1, IL6, RHOB, MKNK2, ABLIM3, HS2ST1, COL6A2, TBX3, REV1, MGRN1,
GPAA1, CTBP1, LPCAT1, DKFZP586I1420, PIEZO2, WSB1, SCGB2A2, CDC34, GAA, SPINK1, STK10, PHACTR2, PTGIS, CRISPLD2, MAP7D1, EPHB6, MX1, MEN1, PLXND1, CEBPA, FLII, SAFB, RGS16, TTLL7, BRD4,
SLC29A1, RASA4, ADM, MXRA5, STXBP2, RBFOX1, CHGA, MMP2, TXLNA, STMN2, DOCK9, NEFH, NEAT1, TAGLN, PLEC, BTG2, FBXL12, AACS, CCN3, COL14A1, AKAP8L, FLRT3, MIR22HG, TNNC1, DMD,
SNRNP70, CLTB, FLNC, PELI1, ZNF611, SLC2A6, PDGFRL, BICD2, RUNX1, RNH1, NOTCH2NLA, NOTCH1, PRRC2C, TOP6BL, CST6, SFRP4, NDNF, MT2A, HELLS, DEGS1, MAD1L1, ENO3
